GSE166315 1 V 0 DOCETAXEL MOUSE
Mus musculus, Enrichr library RummaGEO DrugPerturbations 2025

Study: GSE166315
Set type: genes differentially expressed after treatment with a drug or compound
Resource: https://rummageo.com/

Up-regulated or higher (951):
Oas3, Nfia, Samd12, Smtn, Fabp5, Nbas, Srgap3, Spart, Card10, Sema4b, Rhbdf2, Srp72, Mip, Nectin4, Fbxl20, Tbc1d8, Calm1, Dhrs9, Tiparp, Lasp1, Podnl1, Sh3d19, Tmem72, Wipi1, Dnajc13,
Zfp365, Hbegf, Slc26a1, Glt8d2, Glipr1, Plgrkt, Tent5a, Rab11fip1, Def6, Stx11, Arhgef5, Osbpl9, CNTNAP5, Cdkn1a, Rab30, Pcnx1, Lgals9, Slc48a1, Sidt2, Ephx1, Cldn1, Vma21, Fcf1, Dlst, Pwwp3b,
Zfyve1, Fxyd1, Rai14, Atg2a, Cdh2, Abcc1, Flii, Csf1, Phf3, Lrp5, Vipas39, Cep170b, Aqp5, Zfp36l1, Maf, Fam241a, Dmxl2, Tnfaip1, Traf3, Tgfbr2, Nfatc1, Syk, S100a13, Rab7, Fat1,
Pard3, Hcfc1r1, Zfand2a, Eda2r, Soat1, Scmh1, Coro1b, Pik3r5, Evpl, Mxd4, Acox1, Cck, Fmnl1, Klf5, Pfkfb3, Klk8, Arhgap10, Arhgap21, Nes, Celf4, Dhx37, Pltp, Mfsd11, Lrrk1, Noct, Rnf115,
Kcnk12, Ahcyl1, Myo1c, Gbf1, Mtss1, Prune2, Sdcbp2, Ark2c, Cgnl1, Sema4f, Commd3, Ccn2, Pten, Tent5b, Slc39a6, Gadd45a, Cdc34, Sncg, Plcxd2, Pabpc1, Perp, Bscl2, Cpox, Marchf5, Mtarc2,
Elovl7, Tubb4a, Pak2, Cd47, Hbp1, Vps37b, Wbp1l, Arap1, Babam2, Arhgap1, Ei24, Ttc7b, Arhgef10, Rusc2, Mroh1, Fnip2, Fosl1, Psrc1, Ltv1, Tspan15, Ptprj, Elf4, Tdrd7, Myh9, Zfp516,
Ano3, Znfx1, Arhgap31, Fgd3, Hacd4, Klkb1, Plaat3, Fhdc1, Adrb2, Dhcr24, Gne, Dlk2, Strbp, Klf2, Tcirg1, Rsbn1, Sgms1, Ppm1e, Pnrc1, Pkp4, Ostf1, Itgb4, Patj, Npc1l1, Oxr1,
Fez2, Gpr137b, Trim16, Ttll7, Plekha7, Msn, Lpin1, Cyb561a3, Cpt1a, Gba1, Rigi, Dock10, Rabgef1, Sh3bp2, Synrg, Npepps, Arhgap35, Ankrd13c, Crim1, Sulf2, Tubb6, Cyld, Gja1, Fbln2, Ptgs2,
Gtse1, Hipk1, Nr3c1, Pdlim1, Minpp1, Epha4, Mgam, Stx3, Cnot1, Igf2bp2, Ddx24, Impact, Glud1, Utrn, Cavin2, Ugcg, Cda, Lif, Slc38a7, Ccdc86, Itgb7, Tnfrsf9, Sack1h, Vps13c, Acp3,
Hectd2, Cep162, Frmd8, Lratd2, Mettl21a, Map3k14, Lat2, Map1lc3b, Unc13d, Pawr, Myc, Arc, Mlh3, Il7, Capn2, Tuft1, Skap1, Steap2, Utp20, Sptan1, Procr, Foxf2, Pdlim5, Ecm1, Frrs1, Prrc2b,
Dnm2, Flcn, Ercc5, Arhgef17, Lpcat2, Ube2r2, Syt17, Khdrbs3, Uck2, Mxi1, Slc39a13, Smcr8, Hgs, Ptchd4, Ehd4, Utp14a, Foxo1, Adam19, Arel1, Fam161b, Mark3, Pim1, Srgap1, Eppk1, Wdr35,
Fmn1, Suox, Tspan12, Trim7, Odc1, Svil, Plk2, Coa5, Fam120a, Dcxr, Dennd2c, Parva, Serpine1, Pea15a, Tob1, Ndrg1, Lect2, Fat2, Arhgap23, Ttc12, Plek2, Epb41l5, Glmp, Eda, Eef2,
Usp24, Eeig2, Dag1, Gprc5a, Rhob, Acot9, Aen, Slc6a4, Parp10, Foxo3, Irf2bpl, Adamtsl5, Dip2b, Man2b2, Arl14ep, Cldn12, Rapgef2, Kdm7a, Cav1, Msln, Stam, Lpcat3, Ino80c, Tjp2, Rapgef3,
Cenpe, Peg10, Adam12, Polk, CKMT1B, Dtx4, P3h2, Mfsd1, Rab40c, Orai2, Ankrd12, Sec14l5, Frmd6, Tigit, Htra1, Sh3bp4, Scel, Nfatc2, Tmem184b, Mrgpre, Tom1, Adar, Cipc, Dusp18, Wwc2,
Ankrd1, Lpp, Rab11fip5, Hectd3, Chrnb1, Igsf11, Nfkbia, Cpne2, Susd6, Smtnl1, Exoc4, Zfpm2, Klf7, Dst, Afdn, Sphk1, Styk1, Abca7, Lrrc20, Slc9a1, Itgav, Prps2, Ckap2, Akap12, Erfe,
Pcdh19, Tmem74, Chka, Spsb1, Ak5, Tuba1c, Hspg2, Sgsm2, Zfp750, Mcu, Dctn4, Tpst2, Ifrd1, Ptpn14, Emp1, Cnn2, Epb41l2, Pkd1l1, Zhx2, Havcr2, Jcad, Tor1aip2, Pmm1, Ddb1, Nbeal2,
Celf2, Ntn4, Jund, Mapkapk3, Snx2, Fgfbp1, Pidd1, Atp6v0d1, Phldb2, Epb41l4a, Sh3bgrl2, Traf4, Golgb1, Maml2, Atxn10, Gadd45b, Tpp1, Tgfa, Atp6v1d, Dcaf4, Samd4, Gpr68, Psen1, Oit3, Pip5k1c,
Slc37a3, Cdc42bpb, Eogt, Snph, Ddias, Csnk1g1, Map6, Cpeb2, Syt1, Oxsr1, Egr1, Sema3e, Anxa3, Calcoco1, Cdc42bpa, Matn1, Rgs12, Fhip1a, Blnk, Esr1, Kif13a, Atosb, Lss, Prss23, Psca,
Sh3glb1, Ddah1, Plekhb2, Isg20, Tbx15, Spns3, Dennd10, Sh3bp5, Has1, Rfx7, Pip5k1a, Wnk1, Stard13, Fbxw9, Mical2, Actn1, Pon3, Rnf169, Ccl5, Washc5, Itgb3, Ak4, Garin1b, Klf9, Ahnak2,
Dgka, Tns3, Atg13, Ctnna1, Spire1, Thbs1, Jade1, Rc3h1, Trim25, Cxcl12, Dglucy, Fosl2, Daam1, Gyg1, Nrk, Fscn1, Pttg1ip, Pgam1, B2m, Amigo2, Klhl26, Tapbp, Myo6, Fam13b, Syne3,
Smpdl3b, Dyrk3, Gxylt2, Parp12, Tcf20, Steap1, Plcl1, Wnt9a, Pabpc4, Mcoln2, Cpne8, Tcaf2, Rnf11, Endod1, Stk4, Actb, Crybg1, Chst7, Pdgfc, Itm2b, Pld2, Tbc1d9, Ltc4s, Cdc42ep2, Slc66a3,
Palld, Npc2, Ehd1, Apc, Sema6b, Niban2, Maff, Mdm2, Epha2, Cers6, Wdr7, Arfgef2, Cubn, Cavin1, S100a3, Rnf14, Axl, Bmp2k, Tnk2, Idh1, Rhod, Pdrg1, Tulp4, Ppp1r15a, Pmepa1,
Ints3, Eya1, Mapre2, Tex15, Gpsm2, Desi1, Fam180a, Rragc, Dusp16, Pdcd11, Cystm1, Tmem131l, Ugdh, Rap2b, Ston2, Phactr4, Filip1l, FTL, Tubb3, Myof, Tsc22d2, Thrb, Plin2, Cxadr, Zc3h11a,
Loxl4, Ip6k3, Rnf213, Cd80, Stambpl1, Nuak2, Mapre3, Btg2, Plod2, Lzic, Tnfrsf10b, Hgsnat, Mrpl45, Sltm, Tap1, Ccnd2, Nol4, Mprip, Carhsp1, Atg9b, Rassf5, Dock5, Mfhas1, Tmed8, Lima1,
Ak3, Nat9, Baz1a, Cad, Sdhaf2, Selenom, Plec, Rfk, Prr13, Ctsa, Apln, Snx30, Zbtb38, Ltbp3, Kcnq5, Flnb, Basp1, Pak3, Atg2b, Itprid2, Map4, Ppp2r5b, Klk10, S100a11, Trim2,
Pcdh17, Nhs, Arvcf, Sipa1l1, Junb, Dync1h1, Serinc3, Gdf15, Dpysl3, Rras2, Zmat3, Psd, Tbc1d12, Hdgf, Mcc, Tmem127, Pon2, Tmeff2, Ccdc186, Trp53inp1, Rmc1, Abtb2, Ncoa3, Frat2, Wdr31,
Prrg4, Cs, Npc1, Tpd52, Lrrc8d, Sh3pxd2a, Kif21a, Cpeb1, Dtna, Igsf3, Dtx3l, Pomt2, Fbxl2, Lpin3, Gna15, Rpp25, Dusp7, Slc23a2, Irs2, Ackr3, Jdp2, Hsp90aa1, Zswim4, Vps53, Srgap2,
Ctsd, Map3k20, Dstn, Ggta1, Crct1, Tubb4b, Ltap1, Mettl27, Pmp22, Ca13, Mtcl2, Grk5, Mcub, Aldh4a1, Rbms2, Ctxnd1, Tmem150a, Prkci, Rgs16, Gsn, Chac1, Exoc7, Timp2, Ptpn22, Epg5,
Jmjd1c, Cast, Slc4a11, Col7a1, WASHC2C, Tnpo2, Rhoa, Arhgef18, Piezo1, Scrn1, Cnnm2, Tmem40, Cobll1, Myo10, Arid3a, Tmem19, Aif1l, Cndp2, Itsn2, Aff4, Masp1, Shank2, Hyal1, Fads3, Sbno2,
Zc3hav1, Ptp4a3, Amotl2, Dusp3, Apaf1, Flrt2, Map3k7, Atp6v1b2, Pdzd8, Tnfaip3, Slc2a6, Aff1, Shb, Gask1b, Mreg, Tap2, Hip1r, Zc3h14, Cd81, Add3, Phlda3, Dapp1, Ccn4, Klhdc8a, Castor2,
Tspan7, Klc1, Hs1bp3, Lats2, Epb41l3, Pcdh18, Ampd3, Abcb1b, Mindy1, Usp19, Celf5, Col12a1, Tmcc1, Ccser1, Vgll3, Pard6b, Pierce1, Cdc42bpg, Msx2, Gabarap, Rab3b, Atf3, Lhfpl1, Mcm3ap, Sobp,
Prkx, Slc18a1, Pla2g4a, Ak1, Pitpnm1, Wdr81, Afap1l2, Pik3cb, Ncoa1, C1rl, Nfkb2, Tmem43, Pgpep1, Vegfd, Cpped1, Crebl2, Bbc3, Wnt7a, Magi3, Pkp2, Rflnb, Pdcd4, Relb, Xpnpep1, Capn1,
Trim11, Spns2, Tuba1b, Nanos1, Mtmr10, Sema3c, Nop14, Xdh, Sord, Krr1, Aloxe3, Zbtb42, Lgmn, Pdcd6ip, Plxna1, Prickle1, Inka2, Lamp1, Klhl42, Cpsf2, Pgbd5, Trnp1, Ankrd13a, Nxn, Nras, Nolc1,
Cd68, Mpp7, Cplane1, Larp1b, Lrrc28, Ankrd50, Ncam1, Eloa, Fas, Znrf2, St3gal2, Uap1l1, Otud3, Ptprk, B3gnt3, Gnptab, Tbc1d2, Kidins220, Gns, Ap3d1, Fig4, Ajuba, Hk1, Tuba1a, Usp4,
Riok3, Erc2, Dusp10, Asah2, Fam171b, Bcar1, Ddx21, Selp, C3ar1, Bcap29, Me2, Gatm, Man2b1, Plxnb2, Ids, Gtf2h1, Fndc3b, Agap1, Ccl2, Klrg2, Ssh3, Resf1, Atp6v1a, Wwc1, Zfp462,
App, Serpinb2, Cd274, Ccn1, Mettl26, Enc1, Plcl2, Kif5c, Numb, Rela, Ahnak, Sesn2, Arap2, Arfgap3, Nrdc, Sqstm1, Slc19a2, Sec24d, Klf4, Nectin1, Spire2, Otud1, Pter, Ptk2b, Gchfr,
Tmcc3, Robo3, Cgn, Ikzf2, Lrp1, Shroom4, Nlrc5, Tjap1, Tdrkh, Ldlrad4, Oga, Tom1l1, Samd9l, Abhd4, Plekho2, Nrg1, Usp32, Arfgef3, Jak1, Vps8, Ccng1, Itpr2, Ide, Cbln2, Tatdn2,
Mideas, Stap2, Rasal2, Sec62, Parp14, Zdhhc9, Itga3, Gdnf, Rnd1, Hmox1, Vps33a, N4bp1, Ammecr1, Rsu1, Samtor, Itpripl2, Nek5, Bid, Pmaip1, Slc25a48, Bptf, Pgd, Nexmif

Down-regulated or lower (1657):
YAE1 Paqr4 Mad1l1 Lbr Dennd4b Agrn Plxnc1 Slc2a1 Sema4c E2f1 Atf5 Tfap4 Ace Dip2c Raf1 Prpf4b Pot1a Dhx34 Pole2 H2ac4 Rnf130 Srsf1 Nup133 Myo1b Rcn2
Dcaf8 Dpys Mettl3 Sdc4 Nup88 Rps6kb1 Cdk2 Arnt2 Tpbg Rsad1 Nek7 Mims2 Lcmt1 Paip1 Sema5a Megf6 Zranb3 Sema6d Fam168b Ctdspl2 Clec5a Timp3 Dck Prkcz Slc25a29
B3glct Gpr146 Pdxp Pacc1 Ttyh2 Swap70 Layn Trim27 Dpf1 Ptpn6 Lpar6 Bcl7a Rfwd3 Cotl1 Sall2 Pafah1b2 Slc35e1 Slc25a15 Mpzl1 Uckl1 Ppip5k2 Ric8b Itfg2 Thap2 H3-3B
Pign Foxc2 Tcf19 Gprin3 Fam13a Ssbp2 Mtmr6 Ing5 Hdhd5 Plaur Rhoj Pacrg Maz Zdhhc15 F2rl1 Ctsb Nr1d2 Tusc3 Trpm4 Cerk Krt13 Irf2bp2 Hao1 Fancf Net1
Arf3 Tsen15 Tial1 Exo1 B4galnt1 Pradc1 Mcmbp Hexim1 Gnl3l Cdca2 Srpk1 Adgrl3 Foxn2 F13a1 Foxred2 Glp1r Gprasp2 Tusc1 Ccdc127 Nherf2 Atad2 Cimap1c Acsl4 Kntc1 Vsig4
Slco5a1 Btbd17 Oip5 Rbbp7 Cd276 Tcf23 Notch1 Camkk2 Prdm1 Dennd2a Gga2 Gtf2e2 Polr3e Tti1 Slc71a2 Piwil4 Smc1a Srrm4 Tm9sf1 Dgkd Plod3 Nt5dc2 Rab6a Htra3 Akt3
Fgd1 St6galnac6 Sphk2 Igsf8 Fam120c Papss1 Obi1 Nefl Tpst1 Spc24 Ercc6l Tdrd3 Samd1 Fgfr1 Wfdc3 Lrig1 Aig1 Arhgap6 Katnb1 Blm Ncapg Lhx6 Slc22a23 Egln3 Ralgds
Ankrd49 Ptpn13 Pccb Ptpdc1 Pcna Ciapin1 Fbxo5 Ccne1 Qsox2 Tgfb1 Ppp4c Marchf4 Sox2 Zfp746 Pank2 Irf8 Zbtb45 Anp32e Aurkb Mef2c Slc14a1 Adra1d Man2a1 Cbx2 Spry2
Itpk1 Fam53a Eml2 Rcor2 Slc9a2 Wdr76 Inava Prpf31 Pde3b Rap1gap Tmpo Clcn4 Pdlim2 Rps6ka6 Id4 Grwd1 Nap1l5 St3gal1 Tmem167 Rgl1 Csad Sh2b3 Zcchc24 Tes Mcm2
Pcdh9 Cdh19 Bace1 Ehd2 Ppfia1 ZNF646 Fanci Slc20a1 Cdk16 Ccne2 Cbx3 Lmo1 Ncapd3 Paxip1 Tardbp Twist2 Pex7 Zfp523 Col6a2 Tasor Rp2 Klhl23 Chsy1 Fkbp4 Slc30a4
Adcy7 ZNF184 Cdkn2c Rmi1 Cpne7 Tagln2 Mthfd1l Bgn Dna2 Atp8b2 Bcl2l12 Abhd2 Plekha1 Tnrc6a Nwd1 Alcam Skic2 Zc3hav1l Npas3 Eprs1 Il1rl1 Bclaf1 Rnf144b Cdk1 Anapc4
Srsf7 Ncs1 Etv4 Rhobtb2 Nup107 Mycn Tamm41 Mapk10 Tead2 Ccdc97 Cchcr1 H1f2 Npr3 Insr Tbl1xr1 Dnmt1 Cnpy4 Vasn Tspan3 Cyth3 Plod1 Taf6 Wdhd1 Dlgap5 Zfpm1
Ntn1 Zfp865 Podxl Efna5 Ctnnbip1 Guf1 Rmi2 Sfxn1 Aqp8 Kif18a Haus8 Asb3 Unc5b Hspb8 Ncaph Tnnt2 Rab34 Tmem200a Lad1 Nmnat2 Padi1 Irf2bp1 Bap1 Wdr41 Aox1
Aldh5a1 Vdac2 Serpine2 Lurap1l Skp2 Rfc5 Cep68 Nptxr Lvrn Smarcd3 Itga8 Ssr1 Pgm2l1 Ell2 Ercc2 Mfge8 Trim47 Fbxo46 H2ax Auts2 Zfp639 Mphosph9 Pde7a Phospho1 Nucks1
Asb1 Kmt5c Timm50 Actr1b Tcf7l2 Mef2a Mtus1 Pold3 Pkp3 Galnt4 Ptchd1 Amer1 Brcc3 Coq9 Hr Mid1ip1 Hyls1 Nisch Mgp P3h4 Enox1 Fbxw2 Strn4 Ppat Kdelr2
Ndc80 Aldh1a3 Inpp5a Inpp5f Gpm6a Secisbp2 Rbm10 Gtpbp1 Gid4 Tsen2 Stard5 Trmt2a Zfp428 Tsc22d1 Cbx5 Scn3a Ephb4 Dcakd Dysf Syde2 Ecd Sema6a Mc3r Knop1 Ss18
Egr3 Spty2d1 Sox4 Tfpi Hmgcr Snx25 Chd3 Fuz Tgm3 Txlna Angptl2 Uba2 Plk1 Mxd3 Zfp41 Tmem201 C1qtnf1 Ckap4 Slc67a2 Slc6a9 Pde1b Vegfa Ctsl Riok1 Adpgk
B3galt6 Tinf2 Zdhhc13 Ppme1 Fancd2 St6galnac4 Slc6a6 Eml4 Qpct Notum Tmem164 Tgds Ier5l Fam20c Nup210 Cdca7l Lipt2 Galnt15 Fmnl3 Hmgn2 Cebpg Tgif2 Cd248 Slc16a11 Zcchc4
Mettl9 Mgat3 Map1a Lmo4 Megf8 Tpcn2 Fndc3a Pcbp4 Pih1d1 Smad5 Rin2 Mtap Rasa1 Fkbp5 Gemin8 Arhgef25 Bambi Fbxo31 Spp1 Krt15 Slc35b3 Mrc2 Pdzd4 Rrp1b Cstf2
Oaf Edem1 Foxj1 Wtap Lrrc75b Csnk2a1 Klhl13 Tbc1d4 Tox3 Klhl2 Fer Rcbtb1 Tafazzin Il1rn Dhfr Herc3 Ano6 Mmrn1 Pcbp3 Igfbp4 Rhbdd3 Lclat1 Xkr5 Fam111a Neil3
Cspg4 Ccdc18 Tmem117 Lgals7 Col16a1 Usp40 Kif26b Slc25a10 Cxcr4 Entrep1 Idh2 Hmgb1 Hmgxb4 B4galt1 Exosc8 Unk Oat Lrp8 Msh3 Cd53 Rassf8 Rad54l Etv5 Usp49 Parp2
Zscan22 Sars2 Casp3 Pofut1 Dusp2 Atf6b Mtx3 Larp4b Cant1 Topbp1 Pkn1 fh Notch3 Synj2 Cep41 Coro2b Gdpd2 Tafa1 Rnf121 Abhd17c Ksr1 Clstn1 Srsf10 Bmpr1a Cenpk
Synpo Zfp532 Mmp10 Stimate Emp2 Bmp1 Neurl1b Mcm5 Gramd4 Ahdc1 Rpa1 Atrip Dscc1 Lsm8 Fem1a Clcc1 Tln2 Nacc2 Rsrc2 Polh Rbl1 Tubgcp2 Dtl Mosmo Calm2
Smchd1 Cbx6 Carf Elp3 Pgm1 Lig1 Tdrp ZNF213 Ahcy Foxk2 Garre1 Hecw2 Usp37 Ndrg4 Gldn Orai3 Vasp U2af1l4 Vipr1 Rsf1 Prdx4 Nt5e Dipk1b Tapt1 Haus1
Abhd10 Tent4a Chaf1b Tmem185b Uri1 Tmco4 Stx1a Ppp6r1 Ldlr Tyms Kctd12 Pou3f2 Cttn Abraxas1 Marcksl1 Ncapg2 Eif2ak4 Osbpl6 Ccn5 Disp2 Sdhd Traf5 Tmem250 Uhrf1 Arhgef40
G6pc3 Tspan14 Pycr1 Cd300lb Arglu1 Tor4a Dut Sms Dll4 Sema3a Phf1 Tspan2 Plxna3 Rbm12 Setd1a Bora Pdk1 Cp Cep72 Psma1 Limd2 Agap3 Egr2 Rab11fip4 Fzd1
Picalm Zmym3 Il16 Srsf6 Cblb Sorl1 Map3k10 Extl3 Hdac3 Kif15 Zfp503 Cdk17 Lancl3 Arsk Adamts14 Atp11c Kif7 Hdac4 Pdik1l Gpnmb Lman2 Hs6st1 St3gal5 Apcdd1 Ing4
Hnrnpr Rnf227 Nptx1 Niban1 Suv39h1 Atp8a1 Cenph Gtpbp10 Haus5 Scfd1 Zfp574 Cdr2 Col6a1 Creb1 Zfp507 Tbc1d1 Etv6 Tomm40 P4ha2 Ngly1 Lipg Tdp2 Fkrp Ints7 Abtb3
Plekha3 Daam2 Inpp5b Hdac9 Hap1 Rtkn Clmn Hirip3 C1qtnf12 Rnf122 Ddr2 Klhl5 Rtn2 Abcg2 Proser3 Pomt1 Vav3 Pbx3 Cdkn2d Fadd Dock1 Trim28 Dusp9 Agk Adgrl1
Cyfip1 Slc16a10 Maml3 Cask Ssbp4 Cdc42ep1 Adamts10 Itprid1 Brca1 Pbx1 Calu Cd99l2 Thtpa Shmt1 Slc25a11 Pomgnt1 Gucy1a1 Ube3a Ifitm5 Sanbr Clu Foxl1 G2e3 Ncapd2 Thbs2
Plpp3 Mdh1 Chrm3 Pgap1 Trappc13 Wdr13 Btc Tmem65 H3c13 Syngr1 Tia1 Mblac1 Krt77 Pdxk Cdc7 Kbtbd7 Slc30a5 P4ha1 Hrh1 Man2c1 Fgf2 Eps15l1 Armc5 Kcnn4 Cdca7
Rgs17 H1f5 Baz1b Fut8 Fam20b Arpin Epop Echs1 Mcm4 Smyd5 Dcaf1 Fzd7 Ikzf1 Ankle1 Mrpl53 Egflam Cdc45 Dusp4 Ate1 Prmt3 Hhat Zfp367 Col8a1 Cntnap1 Amot
Sfpq Atad5 Ppp1r9b Gria1 Sbk3 Mex3b Ipo13 Acsl3 Ccdc88c Ptpn3 Uba3 Dpysl2 Dcaf7 Ripk3 SGO2 Rbms3 Slc5a3 Rbp1 Jup Loxl3 Plekhh3 Fn3krp Pkn3 Ncam2 Ska2
Il18rap Zmynd19 Fbxo45 Etaa1 Ccar2 Ankra2 Ngrn Col26a1 Ephb6 Ophn1 Kctd15 B4gat1 Supt16 Lman1 Whrn Tenm3 Rab11b Haspin Pgghg Eml1 Efnb2 Errfi1 Rhbdf1 Atxn7l3 Afp
Maged1 Fignl1 Plxna2 Slc1a4 Slc29a1 Rtl1 Naxd Clec1b Peli3 Ptgs1 Epb41l1 Mitf Rnf168 Rgmb Mllt6 Arhgef39 Ttyh3 Six5 Insyn1 Dok1 Acvr2b Fbn1 Aldh16a1 Cetn3 Pck2
U2af2 Nedd1 Ctps2 Zbtb35 Slc15a3 Mapk8ip1 Slc25a40 Plet1 Amelx Tgfbrap1 Taok2 Kif22 Amotl1 Ccdc136 Sh3gl2 Dzip3 Atp6v0e2 Padi4 Abcb7 Ube2t Grik2 Pigg Coro1a Kdm5c Calcrl
Trps1 Pygo1 Cd151 Nkain1 Rcc2 Ocln Ttc5 Zdhhc8 Gprc5b Shkbp1 Kif11 Coq2 St8sia1 Ltbp4 Qtrt2 Fancc Aph1b Septin2 Piezo2 Selenoo Abhd16a Strada Prim1 Hs3st5 Ndc1
Fzd6 Tmed1 Lsp1 Gdf11 Rbpj Ccdc68 Nsmce4a Ints6 Tacc2 Inafm1 Depdc1b Wdr54 Faap100 Mctp2 Dmtf1 Mogs Arl5a Nmral1 Kcnh5 Lyrm4 Chst15 Khnyn Inhbb Inppl1 Tcim
Utp15 Uqcrc2 Atp10a Marveld1 Cnnm3 Golt1b Sox5 Rad51ap1 Bmp5 Sae1 Nefm Ptdss1 Sbk1 Prdm16 Fez1 Hexd Hapln4 Gata3 Wdr82 Mapk11 Acaa2 Parp1 Tmem186 Sgcb Mapk8
Abcb9 Prmt1 ZNF782 E2f8 Irx3 Snn Aspa Pdzrn3 Pclaf Slc39a14 Fen1 Pla2g7 Tmem132a Rad54l2 Tmem39a Impa2 Lgr6 Sun1 Gcfc2 Cdc14a Bckdk Tmx4 Nicol1 Tbl2 Mad2l1
Atp2b1 Kmt5b Adgra3 Flt1 Grem1 Palb2 ZNF606 Ptprm Aplp2 Cx3cl1 Sardh Stx2 Tex51 Rell1 Lbh Cd200 Hjurp Flrt3 Trip13 Il1r1 Mcm6 Xrcc2 Il33 Lrfn4 Cand2
Hdgfl3 Ap4m1 Polg Usp11 Tk1 Insig1 Spats2 Arid5a Ctsf Tnfaip8 Dapk1 Dcbld2 Lrrk2 Crocc Zfp740 Slco4a1 Oaz2 Ctbp1 Pik3r1 Srsf3 Fnbp1l Sspn Ero1a Atp1a1 Tada1
Mcm3 Fam114a1 Lamc1 Gpr137 Hdac6 Ermp1 Trmt2b Shf Prkaca Gpd1l Hhipl1 Sh3pxd2b Rfc2 Gpc1 Rhov Bub1 D630045J12Rik Sympk Il1rap Fbxw11 Frmd4a Spin4 Rfc4 Ptpa Myo5b
Lrpap1 Zfp36l2 Txndc5 Cytip Lmnb2 Morc4 Capn10 Ift80 Man2a2 Paqr7 Nrep Ilf3 Sigirr Melk Gjd3 Zcchc3 Lig3 Rbak Gas2 Zwilch Nab2 Nrarp Bub1b Zfp24 Capn5
Sestd1 Lyrm9 Sh3tc2 Klhl9 Bnc1 Zfand4 Rasip1 Knl1 Ccna2 Phf20 Mcm7 Kat7 Emilin1 Ust Nedd9 Ptov1 Dgcr8 Jade2 Rbbp4 Fbxl19 Recql Dlx1 Prkd3 Ctsh Trib2
Pomgnt2 Map7 Tyk2 Ccdc149 Tinagl1 Tmem9 Nudt4 Zscan26 Padi2 Jak3 Btbd1 Kcnj12 Efcab11 Mtbp Tmem170b Dek Nasp KIAA0040 Septin9 Mbtps1 Foxj3 Dmrta1 Phex Dnm1 Dcaf15
Zfp771 Adss1 Anln Yipf6 Poglut2 Rims2 Eva1b Nnt Ddr1 Zfp239 Ado Tslp Gab1 Tspan4 Kdm2b Rnase1 Cd38 Ube2s Plce1 Eri2 Ptms Copg1 Rapgefl1 Pbk Hoxa4
Zcchc8 Itga6 Ank Hhip Smpd1 Styx Htr1b Gfra1 Slf1 Prkg2 Casp2 Tmem260 Trak2 Mms22l Adprh Stt3a Sec11a Lin9 Rwdd2b Pkd1 Cog7 Mfsd12 Mras Edil3 Dmpk
Chpf Vcam1 Tmem143 Six1 Fars2 Tm9sf2 Chtf18 Slbp Haus7 Ptprn Arhgap18 Zbtb18 Qki ZNF444 Sinhcaf Cenpu Srsf4 Chst3 Tubgcp3 Ccnd1 Spred1 Mtch1 Timeless Tox4 Cbx1
Anks1b ZNF180 Fmod Map3k5 Nup85 Shmt2 Btbd2 Morf4l2 Slc22a15 Nup153 Wdr73 Antkmt Pard3b Nuf2 Katnal1 Smc2 Ube2ql1 Itga7 Rgma Sap30l Tmem109 Tfdp1 Aebp1 Rnf182 Sema3f
Scg3 Mboat7 Ptk7 Wwtr1 Rpap1 Prkar2b Pts Coro1c B4galt2 Trim35 Gpa33 Nrn1 Spry4 Stim1 Mtf2 Bri3bp Taf1 KIF4A Srsf9 Rad54b Spg7 Pstk Usf2 Tle2 Six4
Cavin3 Olfm1 Rnf141 Asph Pkmyt1 Rgl2 Slc16a13 Ppp1r37 Fuom Adh7 Pate3 Pola1 Polq Atp2b3 Rcbtb2 Plekha5 Fancb Serinc2 Gpr180 Brip1 Septin6 Rfc3 Fermt2 Plcg2 Fjx1
Pald1 Ddost Chst2 Slc36a4 Tipin Fam89b Khdrbs2 Btd Zfp422 Ccnb1 Arhgap42 Irx1 Dusp6 Mcm10 Efl1 Hp1bp3 Fhip1b Mtss2 Pold1 Slc35b2 Nono Zfp553 Tmem267 Anapc5 Uggt2
Esco2 Cenpi Ppwd1 Tlx1 Tssc4 Sp4 Ergic2 Gcnt4 Ung Hes1 Txndc12 Pspc1 Jag1 Prkcb Actr3b Tkt Arl6ip6 Telo2 Uaca Xrcc5 Agfg1 Csgalnact1 Cntrob Zfp260 Mboat2
Areg Col18a1 Sumf2 Pi4k2b Cd320 Efr3a Tshb Dab2ip Tcf3 Neil1 Irx2 Ltbr Nemp1 Galnt18 Epn2 Ulk2 Sgk1 Abca2 Esyt3 Fbln1 Gsr Cnnm4 Thap12 Tnfaip2 Golga7b
Slc19a1 Spdya Serpinf1 Zdhhc21 Cdk14 Rxra Pls3 Emc10 Manea Srek1 Irs1 Gpbp1 Msi2 Phf19 Sipa1 Rab27b Unc5a Gsk3a Sack1f Zfp526 Abcb6 Dlg1 Ints4 Pigx Pofut2
Nsmf Rad51c Hip1 Nup62 Ipo11 Tmem94 Podxl2 Tra2b Zfp787 Siglec15 Tmcc2 Nck2 Nemp2 Fbf1 B4galnt4 Csrp2 Pecam1 Prickle2 Plat Gnpnat1 Cemip Pou6f1 Prokr1 Sdhb Arpp21
Suv39h2 Adra1b Nr2f1 Wdr36 Tmx1 Cyb5rl Heatr5a Pwwp3a Donson Gas7 Dock8 Slc30a9 Angpt1 Zfp316 Cyb561 Plk4 Mettl4 Clspn Has2 Evl Cd9 Prdm11 Glis3 Rgs14 Tenm4
Gramd1b Cadm4 Epb41l4b Dlg4 Crtap Bsn Slc16a1 Auh Pole Brsk1 Slc7a5 Mylip Adamts7 Fbxl14 Rnf157 Pkig Suclg2 Sptlc1 Metrn Cfap20 Ppp1r26 Prc1 Sh3kbp1 Stom Bloc1s3
Aopep Cables1 Def8 Zfp629 Prxl2c Kctd1 Nsl1 Pask Man1c1 Relch Ankrd40 Epcip Bltp2 Golim4 Prxl2a Acat1 Top2a Gstcd Akap8 Pex6 St6gal1 Iqce H3c1 Dact3 Tent2
Cpq Tnfrsf11b Brca2 Col4a6 Col4a5 Nlrp10 Adgrl2 Ppil1 Dpy19l1 Ppm1m Dnah2 Galnt10 Coro2a Map2k3 Opa3 Fgfrl1 Smarcc2 Ngef Pdgfrb Col6a3 Bcl6b Tiam1 Plekhg5 Rusf1 Commd10
XNDC1N Rassf3 Chaf1a Rrm1 Sema7a Tarbp1 Kif13b Mypop Tanc2 Ttc39b Scara5 Sbf1 Mex3a Kctd16 E2f3 VENTX Meis1 Creb3l2 Cplx2 Zbtb7c Sec24c Slc20a2 Klhl25 Shc2 Plppr2
Nr2f2 Eif4e3 Cend1 Cln6 Slc4a7 Mrps6 St8sia4 Stmn1 Actr8 Pbx2 Nr2f6 Kdelr1 Prpf40b Oxnad1 Prss36 Yif1b Sin3a Ikzf5 Ppp3cc Tubgcp5 Tlnrd1 Pold2 Ltbp3 Adck2 Tle6
Msh6 Mgst1 Mllt3 Rad18 Thsd4 Ceacam20 P3h1 Stard7 Dmtn Styxl2 Zdhhc1 Nipsnap2 Ets2 Ankrd27 Cgas Elapor1 Ndfip1 Prrx1 Eps8 Col5a1 Zfp146 Mafg Tonsl Ttc3 Chst1
Csmd1 Pogk Rab7b Tsen34 Tmem87b Pmepa1 Rybp Naglu Nrm Pfas Ccdc85c Ak2 Sdha Klhdc10 Gfpt1 Slc25a32 Adgrg1 Pcyox1l Oxct1 Nudt3 Dph6 Sipa1l2 Sdr39u1 Mlst8 Marcks
Dennd6a Agfg2 Cdc6 Nap1l4 Hacd3 Gorab Neto2 Mgme1 Jak2 Ddx11 Smo Rdh13 Adamts4 Gpr149 Fzd3 Wfdc8 Bcl7c Tmtc4 Bmp2 Spidr Casd1 Atp5f1c Mis18bp1 Trim66 Dlg3
Mesd Nxph3 Sema3b Greb1 Spast Nsun4 Selenow
